# Brivudine_SNU-1

Organism: Homo sapiens
Source: Harmonizome dataset Tahoe Therapeutics Tahoe 100M Perturbation Atlas
Set type: drug perturbation
Association: gene-drug perturbation associations by differential expression of gene following drug perturbation
Measurement: gene expression by RNA-seq

Brivudine perturbation in SNU-1 cell line (Tahoe Therapeutics)

Increased expression (100):
- PDE4D (phosphodiesterase 4D)
- EEF1A1 (eukaryotic translation elongation factor 1 alpha 1)
- HDAC9 (histone deacetylase 9)
- PPP1R15A (protein phosphatase 1 regulatory subunit 15A)
- CITED2 (Cbp/p300 interacting transactivator with ED-rich tail 2)
- RPL3 (ribosomal protein L3)
- UBC (ubiquitin C)
- HSP90AA1 (heat shock protein 90 alpha family class A member 1)
- PDGFC (platelet derived growth factor C)
- TJP1 (tight junction protein 1)
- HSP90AB1 (heat shock protein 90 alpha family class B member 1)
- ANXA1 (annexin A1)
- ZNF608 (zinc finger protein 608)
- MACROD2 (mono-ADP ribosylhydrolase 2)
- DIAPH3 (diaphanous related formin 3)
- APLP2 (amyloid beta precursor like protein 2)
- EZR (ezrin)
- CENPF (centromere protein F)
- TOP2A (DNA topoisomerase II alpha)
- SYNE2 (spectrin repeat containing nuclear envelope protein 2)
- CREB5 (cAMP responsive element binding protein 5)
- PDE4B (phosphodiesterase 4B)
- POTEF (POTE ankyrin domain family member F)
- SPTAN1 (spectrin alpha, non-erythrocytic 1)
- CRIM1 (cysteine rich transmembrane BMP regulator 1)
- ANKRD36 (ankyrin repeat domain 36)
- ENO1 (enolase 1)
- HIVEP2 (HIVEP zinc finger 2)
- ANLN (anillin, actin binding protein)
- GBE1 (1,4-alpha-glucan branching enzyme 1)
- RPS8 (ribosomal protein S8)
- EEF2 (eukaryotic translation elongation factor 2)
- MYOF (myoferlin)
- EEF1G (eukaryotic translation elongation factor 1 gamma)
- USP47 (ubiquitin specific peptidase 47)
- MKI67 (marker of proliferation Ki-67)
- BACH2 (BACH transcriptional regulator 2)
- JUN (Jun proto-oncogene, AP-1 transcription factor subunit)
- SSBP2 (single stranded DNA binding protein 2)
- AHCYL2 (adenosylhomocysteinase like 2)
- SOX6 (SRY-box transcription factor 6)
- ENO2 (enolase 2)
- PPP3CA (protein phosphatase 3 catalytic subunit alpha)
- SAMD4A (sterile alpha motif domain containing 4A)
- IFI16 (interferon gamma inducible protein 16)
- SMC4 (structural maintenance of chromosomes 4)
- VCL (vinculin)
- ASPH (aspartate beta-hydroxylase)
- SLC38A2 (solute carrier family 38 member 2)
- SRRM2 (serine/arginine repetitive matrix 2)
- ANKRD12 (ankyrin repeat domain 12)
- EML4 (EMAP like 4)
- SPTBN1 (spectrin beta, non-erythrocytic 1)
- RAB27B (RAB27B, member RAS oncogene family)
- BRD2 (bromodomain containing 2)
- FNIP1 (folliculin interacting protein 1)
- RPL14 (ribosomal protein L14)
- SGMS2 (sphingomyelin synthase 2)
- MYH9 (myosin heavy chain 9)
- GLS2 (glutaminase 2)
- RPS12 (ribosomal protein S12)
- AMOTL2 (angiomotin like 2)
- MYL6 (myosin light chain 6)
- HSPA8 (heat shock protein family A (Hsp70) member 8)
- GOLGB1 (golgin B1)
- CCDC88A (coiled-coil and HOOK domain protein 88A)
- NAV2 (neuron navigator 2)
- RPL4 (ribosomal protein L4)
- RPS18 (ribosomal protein S18)
- B2M (beta-2-microglobulin)
- TXNIP (thioredoxin interacting protein)
- DYNC1H1 (dynein cytoplasmic 1 heavy chain 1)
- RPS6KA3 (ribosomal protein S6 kinase A3)
- ZSWIM6 (zinc finger SWIM-type containing 6)
- MCL1 (MCL1 apoptosis regulator, BCL2 family member)
- HNRNPU (heterogeneous nuclear ribonucleoprotein U)
- SPRY1 (sprouty RTK signaling antagonist 1)
- DST (dystonin)
- TEAD1 (TEA domain transcription factor 1)
- FGD4 (FYVE, RhoGEF and PH domain containing 4)
- YAP1 (Yes1 associated transcriptional regulator)
- SIK3 (SIK family kinase 3)
- AKAP12 (A-kinase anchoring protein 12)
- ECT2 (epithelial cell transforming 2)
- IQGAP1 (IQ motif containing GTPase activating protein 1)
- MYCBP2 (MYC binding protein 2)
- CALR (calreticulin)
- LONRF2 (LON peptidase N-terminal domain and ring finger 2)
- ASPM (assembly factor for spindle microtubules)
- CD47 (CD47 molecule)
- KTN1 (kinectin 1)
- PDIA6 (protein disulfide isomerase family A member 6)
- FAT1 (FAT atypical cadherin 1)
- TPX2 (TPX2 microtubule nucleation factor)
- DNAJC5 (DnaJ heat shock protein family (Hsp40) member C5)
- HSPB1 (heat shock protein family B (small) member 1)
- ID3 (inhibitor of DNA binding 3)
- KIF11 (kinesin family member 11)
- PRKDC (protein kinase, DNA-activated, catalytic subunit)
- GALNT5 (polypeptide N-acetylgalactosaminyltransferase 5)

Decreased expression (100):
- GAPDH (glyceraldehyde-3-phosphate dehydrogenase)
- PTMA (prothymosin alpha)
- HSPA5 (heat shock protein family A (Hsp70) member 5)
- CACNB4 (calcium voltage-gated channel auxiliary subunit beta 4)
- TXNRD1 (thioredoxin reductase 1)
- S100A6 (S100 calcium binding protein A6)
- MINDY2 (MINDY lysine 48 deubiquitinase 2)
- IMMP2L (inner mitochondrial membrane peptidase subunit 2)
- B3GALT1 (beta-1,3-galactosyltransferase 1)
- NFAT5 (nuclear factor of activated T cells 5)
- CPED1 (cadherin like and PC-esterase domain containing 1)
- SCD (stearoyl-CoA desaturase)
- TNFRSF11B (TNF receptor superfamily member 11b)
- RPL35A (ribosomal protein L35a)
- NBEA (neurobeachin)
- TPT1 (tumor protein, translationally-controlled 1)
- STAT1 (signal transducer and activator of transcription 1)
- FLNB (filamin B)
- GARS1 (glycyl-tRNA synthetase 1)
- ERO1A (endoplasmic reticulum oxidoreductase 1 alpha)
- ACTG1 (actin gamma 1)
- S100A4 (S100 calcium binding protein A4)
- LOC112694756 (uncharaterized LOC112694756)
- TMSB4X (thymosin beta 4 X-linked)
- RPLP0 (ribosomal protein lateral stalk subunit P0)
- DLG1 (discs large MAGUK scaffold protein 1)
- TMEM41B (transmembrane protein 41B)
- SMNDC1 (survival motor neuron domain containing 1)
- ANK2 (ankyrin 2)
- RPL11 (ribosomal protein L11)
- CCND1 (cyclin D1)
- GCNT1 (glucosaminyl (N-acetyl) transferase 1)
- RBM39 (RNA binding motif protein 39)
- PARD3 (par-3 family cell polarity regulator)
- PYGB (glycogen phosphorylase B)
- ALDH3A2 (aldehyde dehydrogenase 3 family member A2)
- RHBDD1 (rhomboid domain containing 1)
- ZCCHC7 (zinc finger CCHC-type containing 7)
- CAMKMT (calmodulin-lysine N-methyltransferase)
- ZFAND3 (zinc finger AN1-type containing 3)
- KPNB1 (karyopherin subunit beta 1)
- PABPC1 (poly(A) binding protein cytoplasmic 1)
- ADAM10 (ADAM metallopeptidase domain 10)
- FOXP1 (forkhead box P1)
- ENOX1 (ecto-NOX disulfide-thiol exchanger 1)
- TAF1D (TATA-box binding protein associated factor, RNA polymerase I subunit D)
- NT5C2 (5'-nucleotidase, cytosolic II)
- CYB5B (cytochrome b5 type B)
- NF1 (neurofibromin 1)
- NFIA (nuclear factor I A)
- PARP14 (poly(ADP-ribose) polymerase family member 14)
- GNAS (GNAS complex locus)
- HDLBP (high density lipoprotein binding protein)
- ADNP (activity dependent neuroprotector homeobox)
- PTPRG (protein tyrosine phosphatase receptor type G)
- TAS2R14 (taste 2 receptor member 14)
- AHI1 (Abelson helper integration site 1)
- ATP1B3 (ATPase Na+/K+ transporting subunit beta 3)
- WSB1 (WD repeat and SOCS box containing 1)
- RIGI (RNA sensor RIG-I)
- OSMR (oncostatin M receptor)
- PPP2R2A (protein phosphatase 2 regulatory subunit Balpha)
- FKBP10 (FKBP prolyl isomerase 10)
- AGPAT3 (1-acylglycerol-3-phosphate O-acyltransferase 3)
- SERPINB6 (serpin family B member 6)
- VDAC1 (voltage dependent anion channel 1)
- LARP1 (La ribonucleoprotein 1, translational regulator)
- KLF3 (KLF transcription factor 3)
- RPS21 (ribosomal protein S21)
- CMSS1 (cms1 ribosomal small subunit homolog)
- NEBL (nebulette)
- EHBP1 (EH domain binding protein 1)
- PRG2 (proteoglycan 2, pro eosinophil major basic protein)
- FHAD1 (forkhead associated phosphopeptide binding domain 1)
- USP3 (ubiquitin specific peptidase 3)
- BRWD1 (bromodomain and WD repeat domain containing 1)
- SLC5A3 (solute carrier family 5 member 3)
- MTHFD1L (methylenetetrahydrofolate dehydrogenase (NADP+ dependent) 1 like)
- EIF2S2 (eukaryotic translation initiation factor 2 subunit beta)
- PLXNA2 (plexin A2)
- ZRANB2 (zinc finger RANBP2-type containing 2)
- GCLM (glutamate-cysteine ligase modifier subunit)
- ZNF207 (zinc finger protein 207)
- INPP4B (inositol polyphosphate-4-phosphatase type II B)
- RNF145 (ring finger protein 145)
- WDR43 (WD repeat domain 43)
- PAN3 (poly(A) specific ribonuclease subunit PAN3)
- KHDRBS1 (KH RNA binding domain containing, signal transduction associated 1)
- SERPINB1 (serpin family B member 1)
- PFN1 (profilin 1)
- ACACA (acetyl-CoA carboxylase alpha)
- SPIDR (scaffold protein involved in DNA repair)
- HSPH1 (heat shock protein family H (Hsp110) member 1)
- RPS16 (ribosomal protein S16)
- SEC63 (SEC63 protein translocation regulator)
- TOMM20 (translocase of outer mitochondrial membrane 20)
- ANKRD11 (ankyrin repeat domain 11)
- PRDX2 (peroxiredoxin 2)
- HMGB1 (high mobility group box 1)
- RBM8A (RNA binding motif protein 8A)
